Organism: Homo sapiens
Source: CM4AI KOLF21J CRISPRi Gene Perturbation Atlas, Harmonizome

Up-regulated genes (249):
ABT1 ACP4 ADAMTS18 ADAMTSL5 ADARB2 ADAT3 ADGB ADSS1 AHRR AIFM3 AKNAD1 ALG10B ALPG ANGPTL3 ANKRD34A ANXA8 AOPEP APBB1IP APOL6 ARHGDIB ARMC12 ARPC4 ASIC3 ATG9B ATOH1
ATOH7 ATP13A4 ATP13A5 AZGP1 B3GNT8 BRICD5 BSND BSX C10orf105 C2CD4B CACNG3 CACNG8 CCDC127 CCL15 CD22 CD300LF CDK2AP2 CENPT CFAP97D1 CFAP97D2 CFI CHSY3 CLDN18 CLEC6A CNTNAP4
CSH2 CXCR6 CYP2E1 DEF8 DGCR6 DRD3 DRD5 DUSP16 EMILIN1 ENTHD1 ENTPD3 ENTPD8 EPB42 EPHX4 EPO EPPIN ERICH6B F8 FAM135B FAM228A FAS FCER2 FEM1A FGG FOXH1
FOXN4 GAB3 GAD2 GCM1 GCNT1 GJB5 GJC2 GLRA3 GUCY2D H2AC13 H4C6 HINT3 HIPK4 HMGCS2 HOXA13 HPN HRCT1 HRH1 HSPA4 HTR4 ICAM2 ID1 IDI1 IL32 INTU
IPO13 IRX4 JMY KCNH3 KCNJ8 KCNJ9 KLF12 KLK11 KLRF1 KRTAP5-1 LANCL3 LILRB3 LIPH LRRC24 MAGEB17 MAP3K7CL MBOAT4 MBOAT7 MCF2L2 MGAT2 MIA MLANA MPIG6B MPPED1 MS4A5
MSX1 MUC22 MUCL3 MYBPC1 MYEOV MYH7B MYO1G MYOT NAA11 NCKAP5 NDST4 NKX6-1 NMUR2 NOLC1 NOXO1 NPFFR2 NPIPA8 NSG2 NTRK1 NTRK2 OASL ONECUT1 OOSP1 OR2A1 OR2A7
OR2AG1 OR51B5 OR52I2 OR7C1 OTP OTUD6A OXT PABPC1L PARD3B PARVG PCDHB11 PGR PHACTR4 PJVK PLEKHA7 PLK5 PNLIPRP3 PNMA6F PNPLA1 POLR1D POLR2M POM121L2 PRB4 PRDM16 PRELP
PRH2 PRR29 PSORS1C1 PSPN PSTPIP1 PVALEF PVRIG RASL10B RASSF10 RHNO1 RIIAD1 RPTOR RSPO3 SACK1A SAMHD1 SCG2 SERP2 SHC4 SIX6 SLC17A8 SLC22A13 SLC22A8 SLC32A1 SLC4A1 SLC5A11
SLC5A7 SLC6A2 SMLR1 SNRPN SP9 SPAM1 SPATA31H1 SPATS1 SPDYE6 SPEF2 SPINT4 SPMIP4 SPMIP7 SPOCK2 SPRR2A SPRR2F SRGN SSTR2 SULT1B1 SYCP1 SYNE3 TCF21 TDRD9 TECTA TESK1
TEX35 TEX53 TMEM156 TMEM268 TMEM61 TMEM63A TMIE TPH1 TPO TRIM15 TSPAN33 TTBK1 TUBB8 TULP4 TYRP1 UBQLNL UPB1 UTF1 VAX2 WFDC13 ZMIZ2 ZNF436 ZNF44 ZNF668

Silenced gene: COMMD6
